trichostatin A-3332
Homo sapiens, Harmonizome dataset CMAP Signatures of Differentially Expressed Genes for Small Molecules

Set type: small molecule perturbation
Association: gene-small molecule associations by differential expression of gene following small molecule perturbation
Measurement: gene expression by microarray

Increased expression (98):
SELENOP, HAB1, KIF21B, FYN, MUC3B, GRK5, EXOSC1, ACSBG1, GLRX, TSNAXIP1, ADGRD2, RAI2, BTF3P11, TBXA2R, RRBP1, TMCC2, AUTS2, HEG1, MAPRE2, HBB, RGS2, RGL1, RND1, EDA, ERC2-IT1,
CDC42EP3, GABRD, PIK3CD, CHI3L1, PTGS1, NME5, MNMIP1, CACNG1, RPL23AP53, DHRS2, SH3GL3, CDHR2, PRDX2, TTC38, PRKACA, FBXO21, DPYSL4, PRPH, BAIAP3, WDTC1, IFI6, TAS2R10, SERPINB9, YY2, ERO1B,
SERPINI1, PLA2G1B, SSX3, CCNA1, AHNAK2, BCAT1, CYB5A, CDON, COL17A1, CFAP410, ZDHHC14, CDKN2D, SARM1, GEM, SYCE1L, ST3GAL5, SYT11, CHI3L2, OBSL1, PICK1, MAN1C1, MARK4, CD4, BCAP29, CRYM,
CAMK4, ASAP3, ALDOB, TNFRSF13B, RAB6B, HRH1, SIRT4, GABRA2, GP5, HNF4A, GP6, BATF3, HEY1, ST8SIA3, ADRA1B, TMEM63A, ALOX5AP, IGLJ3, CDKN2A, PLIN2, SPTBN1, EPYC, SLC17A7

Decreased expression (97):
- ACTMAP (actin maturation protease)
- ADAP2 (ArfGAP with dual PH domains 2)
- ALG12 (ALG12 alpha-1,6-mannosyltransferase)
- BCAR3 (BCAR3 adaptor protein, NSP family member)
- BRD9 (bromodomain containing 9)
- BRINP3 (BMP/retinoic acid inducible neural specific 3)
- C14orf93 (chromosome 14 open reading frame 93)
- CACNA1H (calcium voltage-gated channel subunit alpha1 H)
- CCNO (cyclin O)
- CEP97 (centrosomal protein 97)
- CPTP (ceramide-1-phosphate transfer protein)
- DBNDD1 (dysbindin domain containing 1)
- DDX6 (DEAD-box helicase 6)
- EFNA1 (ephrin A1)
- EGFL7 (EGF like domain multiple 7)
- ERCC4 (ERCC excision repair 4, endonuclease catalytic subunit)
- FAIM (Fas apoptotic inhibitory molecule)
- FAM30A (family with sequence similarity 30 member A)
- FBXO5 (F-box protein 5)
- FPGS (folylpolyglutamate synthase)
- FZD3 (frizzled class receptor 3)
- GALK1 (galactokinase 1)
- GALNT14 (polypeptide N-acetylgalactosaminyltransferase 14)
- GLS2 (glutaminase 2)
- GPRASP3 (G protein-coupled receptor associated sorting protein family member 3)
- IFT140 (intraflagellar transport 140)
- IKZF5 (IKAROS family zinc finger 5)
- IRF1 (interferon regulatory factor 1)
- IRX4 (iroquois homeobox 4)
- ITPKB (inositol-trisphosphate 3-kinase B)
- KAT2A (lysine acetyltransferase 2A)
- KCNMB3 (potassium calcium-activated channel subfamily M regulatory beta subunit 3)
- KDM5C (lysine demethylase 5C)
- KLHL25 (kelch like family member 25)
- LCP1 (lymphocyte cytosolic protein 1)
- LHX6 (LIM homeobox 6)
- LMBR1L (limb development membrane protein 1 like)
- LOC257152
- MATK (megakaryocyte-associated tyrosine kinase)
- METTL8 (methyltransferase 8, tRNA N3-cytidine)
- MRM1 (mitochondrial rRNA methyltransferase 1)
- MTG1 (mitochondrial ribosome associated GTPase 1)
- NHEJ1 (non-homologous end joining factor 1)
- NUDT18 (nudix hydrolase 18)
- OPA3 (outer mitochondrial membrane lipid metabolism regulator OPA3)
- PBLD (phenazine biosynthesis like protein domain containing)
- PCDHGB5 (protocadherin gamma subfamily B, 5)
- PGGT1B (protein geranylgeranyltransferase type I subunit beta)
- PLEKHA1 (pleckstrin homology domain containing A1)
- PLEKHB1 (pleckstrin homology domain containing B1)
- PLEKHM2 (pleckstrin homology and RUN domain containing M2)
- POLR2J2 (RNA polymerase II subunit J2)
- PRR15L (proline rich 15 like)
- PTBP2 (polypyrimidine tract binding protein 2)
- RAB5B (RAB5B, member RAS oncogene family)
- RAC3 (Rac family small GTPase 3)
- RBM42 (RNA binding motif protein 42)
- RIN2 (Ras and Rab interactor 2)
- RIPPLY3 (ripply transcriptional repressor 3)
- ROM1 (retinal outer segment membrane protein 1)
- RPH3AL (rabphilin 3A like (without C2 domains))
- SEMA4A (semaphorin 4A)
- SIDT1 (SID1 transmembrane family member 1)
- SLC26A2 (solute carrier family 26 member 2)
- SLC27A6 (solute carrier family 27 member 6)
- SLC2A10 (solute carrier family 2 member 10)
- SLC44A1 (solute carrier family 44 member 1)
- SLC4A8 (solute carrier family 4 member 8)
- SLC9A2 (solute carrier family 9 member A2)
- SMAD7 (SMAD family member 7)
- SMPDL3B (sphingomyelin phosphodiesterase acid like 3B)
- SMYD5 (SMYD family member 5)
- SND1-IT1 (SND1 intronic transcript 1)
- SPIDR (scaffold protein involved in DNA repair)
- ST6GALNAC2 (ST6 N-acetylgalactosaminide alpha-2,6-sialyltransferase 2)
- STAG3L4 (STAG3 cohesin complex component like 4 (pseudogene))
- SULF1 (sulfatase 1)
- THOP1 (thimet oligopeptidase 1)
- TMEM183A (transmembrane protein 183A)
- TOM1 (target of myb1 membrane trafficking protein)
- TRABD (TraB domain containing)
- TRIM25 (tripartite motif containing 25)
- TRPM4 (transient receptor potential cation channel subfamily M member 4)
- TSPAN1 (tetraspanin 1)
- UFSP2 (UFM1 specific peptidase 2)
- URB2 (URB2 ribosome biogenesis homolog)
- USB1 (U6 snRNA biogenesis phosphodiesterase 1)
- VAV1 (vav guanine nucleotide exchange factor 1)
- WBP1L (WW domain binding protein 1 like)
- XYLT2 (xylosyltransferase 2)
- YAP1 (Yes1 associated transcriptional regulator)
- ZBTB22 (zinc finger and BTB domain containing 22)
- ZNF586 (zinc finger protein 586)
- ZNF665 (zinc finger protein 665)
- ZNF675 (zinc finger protein 675)
- ZNF768 (zinc finger protein 768)
- ZNF862 (zinc finger protein 862)
